Organism: Homo sapiens
Source: Harmonizome dataset LINCS L1000 CMAP Signatures of Differentially Expressed Genes for Small Molecules
Set type: small molecule perturbation
Association: gene-small molecule associations by differential expression of gene following small molecule perturbation
Measurement: gene expression by L1000 assay

Increased expression (68):
- ABCA1 (ATP binding cassette subfamily A member 1)
- ADAM10 (ADAM metallopeptidase domain 10)
- ADGRG6 (adhesion G protein-coupled receptor G6)
- ALOX5 (arachidonate 5-lipoxygenase)
- AMIGO2 (adhesion molecule with Ig like domain 2)
- ANK3 (ankyrin 3)
- ARID5B (AT-rich interaction domain 5B)
- ATF3 (activating transcription factor 3)
- CAMK2N1 (calcium/calmodulin dependent protein kinase II inhibitor 1)
- CBLB (Cbl proto-oncogene B)
- CCN2 (cellular communication network factor 2)
- CCNG2 (cyclin G2)
- CD55 (CD55 molecule (Cromer blood group))
- CFD (complement factor D)
- CHIC2 (cysteine rich hydrophobic domain 2)
- CHRDL1 (chordin like 1)
- CLEC2B (C-type lectin domain family 2 member B)
- COL14A1 (collagen type XIV alpha 1 chain)
- CRYAB (crystallin alpha B)
- DACT1 (dishevelled binding antagonist of beta catenin 1)
- DKK1 (dickkopf Wnt signaling pathway inhibitor 1)
- DNAJB2 (DnaJ heat shock protein family (Hsp40) member B2)
- DOK5 (docking protein 5)
- DUSP5 (dual specificity phosphatase 5)
- EGFR (epidermal growth factor receptor)
- ETS1 (ETS proto-oncogene 1, transcription factor)
- GADD45B (growth arrest and DNA damage inducible beta)
- GAS6 (growth arrest specific 6)
- H1-10 (H1.10 linker histone)
- HBP1 (HMG-box transcription factor 1)
- HMGB2 (high mobility group box 2)
- ICAM1 (intercellular adhesion molecule 1)
- IGF1 (insulin like growth factor 1)
- IGF1R (insulin like growth factor 1 receptor)
- IL6 (interleukin 6)
- IL6ST (interleukin 6 cytokine family signal transducer)
- IQGAP1 (IQ motif containing GTPase activating protein 1)
- IRS2 (insulin receptor substrate 2)
- ITPR3 (inositol 1,4,5-trisphosphate receptor type 3)
- KLF2 (KLF transcription factor 2)
- KRT17 (keratin 17)
- LAMA3 (laminin subunit alpha 3)
- MAFF (MAF bZIP transcription factor F)
- MYOF (myoferlin)
- NAV3 (neuron navigator 3)
- NR4A2 (nuclear receptor subfamily 4 group A member 2)
- NUPR1 (nuclear protein 1, transcriptional regulator)
- OSR2 (odd-skipped related transciption factor 2)
- PDGFRA (platelet derived growth factor receptor alpha)
- PEG3 (paternally expressed 3)
- PLAT (plasminogen activator, tissue type)
- PPP1R15A (protein phosphatase 1 regulatory subunit 15A)
- PRKD1 (protein kinase D1)
- PTGS2 (prostaglandin-endoperoxide synthase 2)
- PTPN13 (protein tyrosine phosphatase non-receptor type 13)
- RASGRP1 (RAS guanyl releasing protein 1)
- RPL22 (ribosomal protein L22)
- SCGB2A2 (secretoglobin family 2A member 2)
- SEMA3C (semaphorin 3C)
- SF3B1 (splicing factor 3b subunit 1)
- SLC25A36 (solute carrier family 25 member 36)
- SMAD3 (SMAD family member 3)
- SOX4 (SRY-box transcription factor 4)
- TFPI2 (tissue factor pathway inhibitor 2)
- TKTL1 (transketolase like 1)
- TSC22D3 (TSC22 domain family member 3)
- TXNIP (thioredoxin interacting protein)
- UGCG (UDP-glucose ceramide glucosyltransferase)

Decreased expression (38):
- 1060P11.3
- A2M (alpha-2-macroglobulin)
- ADO (2-aminoethanethiol dioxygenase)
- AKR1B10 (aldo-keto reductase family 1 member B10)
- AKR1C1 (aldo-keto reductase family 1 member C1)
- AKR1C3 (aldo-keto reductase family 1 member C3)
- ALB (albumin)
- ALDH1A1 (aldehyde dehydrogenase 1 family member A1)
- ALDH3A1 (aldehyde dehydrogenase 3 family member A1)
- C2CD2 (C2 calcium dependent domain containing 2)
- CDC25A (cell division cycle 25A)
- CNN3 (calponin 3)
- CP (ceruloplasmin)
- DDIT4 (DNA damage inducible transcript 4)
- FABP5 (fatty acid binding protein 5)
- FASTKD5 (FASTK mitochondrial RNA regulator 5)
- GATM (glycine amidinotransferase)
- GSTA1 (glutathione S-transferase alpha 1)
- GSTP1 (glutathione S-transferase pi 1)
- HOXB2 (homeobox B2)
- HSPA1A (heat shock protein family A (Hsp70) member 1A)
- ID1 (inhibitor of DNA binding 1)
- KRT13 (keratin 13)
- LAPTM4B (lysosomal protein transmembrane 4 beta)
- LMO2 (LIM domain only 2)
- MMP9 (matrix metallopeptidase 9)
- NDUFAF4 (NADH:ubiquinone oxidoreductase complex assembly factor 4)
- NETO2 (neuropilin and tolloid like 2)
- NOP16 (NOP16 nucleolar protein)
- RRS1 (regulator of ribosome synthesis 1)
- SLC16A1 (solute carrier family 16 member 1)
- SNAP25 (synaptosome associated protein 25)
- SNX7 (sorting nexin 7)
- SPRR3 (small proline rich protein 3)
- SRGN (serglycin)
- TES (testin LIM domain protein)
- TSPYL5 (TSPY like 5)
- YTHDF1 (YTH N6-methyladenosine RNA binding protein F1)

Gene list: BRD-A45498368_WYE-125132_HME1_3_h_0.04_um
